# SRF MUT MOUSE GSE1948 CREEDSID GENE 1400 UP

Organism: Mus musculus (genes given as human orthologs)
Source: ChEA3 benchmark signatures
Content: genes that go up after a single transcription factor is knocked out, knocked down or overexpressed (GEO study)

Genes (264):
RAB9A, ACTG2, KDELR3, GSTO1, CS, ANK1, MYL12A, NR2F6, FRRS1, EIF2S1, CTSL, BEX1, PABPC1, TIMP1, APP, ITGB1, PHLDA3, ITGAV, COX5B, NDFIP1, PSMC6, SLC44A1, UBC, PAWR, RAC1,
FDFT1, PPIA, SLC35B1, CTSA, NCKAP1, ATP6V1D, CSTB, CEBPB, CALM1, PIGQ, DUSP2, OGFR, GABARAP, HBEGF, BTG2, NOCT, CYBA, ANXA5, HSPE1, DNAJB6, GM2A, PAK1IP1, HMGCS1, NR1I4, AKAP12,
HSP90AB1, SPP1, CLDN4, COL4A1, RPL7, MPRIP, CD74, FCF1, TMEM37, TIMM17A, SIDT2, RPL10, AHCYL1, CHMP4B, PLA2G7, H3-3A, BASP1, ELOVL1, CLIC4, CTNNA1, DPPA2, H3C11, TPI1, MYADM, VCP,
KRT17, GJA1, SFN, PRNP, ANXA1, KCTD10, ACTN1, SQLE, ACTA2, RPL22L1, TXNRD1, RBBP7, NES, YWHAZ, ATP6V1G1, HSD17B11, CSNK1A1, PPIF, GLTP, SAT1, PLAUR, NRAP, MPC2, H3-3B, COL4A2,
RETREG1, SUN2, JADE1, RNF181, PCOLCE, PSMA3, RBMS1, GNAS, MYH9, SRP14, ADSS2, JUND, EIF1, HSPA8, YWHAG, COX6A1, IGFBP6, KRT20, IPO5, CD81, ISG15, HTRA1, SFMBT2, ACTR10, ANXA6,
GABARAPL1, ATP6V0C, ERO1A, CRYBG1, FSCN1, ACTN4, CORO1C, KRT8, CSDE1, GNG5, GNAI2, ARPC2, KLHDC2, CTSD, PPP2R5A, S100A11, PNP, TAPBP, CSRP1, COPB2, RPS15A, KLF5, SLC25A39, PTGR1, VAMP8,
RAB7A, SLC4A7, ARHGDIB, YWHAQ, H2AC6, F3, ACTG1, CALM2, DSTN, ESD, FHL2, BOK, CYSTM1, GSTP1, ACTA1, FLNB, NPTN, TRAM1, UBL3, ARPC1B, GRN, RPL23A, ANXA4, BSG, ETHE1,
CFL1, APRT, SOX2, UNC119B, MIDN, GLMP, CDKN1C, STRN3, SPARC, SCT, EGR1, SLC12A2, PLEKHB2, FABP3, SLC2A1, TM9SF2, AKR1A1, PGK1, MFGE8, ATP5MK, S100A6, PTBP3, GOLGA7, MDH2, CALU,
CMTM7, SLC5A6, ACTB, WDR1, TUFT1, CD9, NPPB, PIP5K1A, PDGFA, GLUD1, B2M, RNF149, CNN1, TOB1, LITAF, PLK2, PRKAR1A, CLDN6, CAVIN1, TMSB4X, DBI, CRCT1, HSPA5, ALAS1, ATP1B3,
LGALS1, PLIN2, CTSB, HK1, ID2, ASS1, TCEAL9, PHLDA2, KRT7, ARF5, CDKN1A, SLC20A1, IGF2, ANXA3, HIF1A, COX6C, TMED10, CYB5R3, TAGLN, KRT19, CRABP2, UQCRB, UCHL1, SELENOT, EMP1,
PTTG1IP, CCN2, ANXA2, EDN1, RPS5, VCL, PERP, SQSTM1, ACTC1, PTMS, CKB, DSP, EGR2, ME1
